Gene list: CPC006 THP1 6H-px12-30.0
Species: Homo sapiens
Database: Enrichr library LINCS L1000 Chem Pert
Set type: genes differentially expressed after treatment with a drug or compound
Resource: https://clue.io/

Up-regulated or higher (169):
AASS, ABCC5, ABLIM1, ACD, ADAT1, ADGRE5, ADH5, ADK, AFF1, AGO2, AKAP9, AKIRIN2-AS1, AKR1A1, AKR1B1, ALDH3A1, ALDH7A1, AMACR, AMDHD2, ANKRA2, APMAP, APOE, APOOL, AQP1, AQP7, ASMTL,
ATF1, ATF4, ATG9A, ATN1, ATP1A1, ATP6V0A1, ATP6V0A2, ATXN10, B4GALT4, BCKDK, BCL10, BHLHE40, BIN3-IT1, CA4, CARMIL1, CCND2, CCR9, CDC14B, CDC42EP4, CDH3, CDHR1, CENPI, CEP76, CHP2, CLDN7,
CNOT6, COIL, COL4A3, COMMD8, COX7C, CPA2, CREB3L1, CTNNAL1, DBI, DCX, DDB1, DDX27, DHRS7, DIPK2B, DKFZP434A062, DLEC1, DNAI2, DTL, DYNC1LI1, EAF2, EGFR, EIF4E, EIF4G3, ELAVL1, ENPP1,
EPS8, ERLIN1, FAM149B1, FAM153A, FAM182B, FBXO7, FN1, FOXC2, GAA, GLUL, GPR22, HDAC6, HEMK1, HERPUD1, HLA-DRA, HNRNPAB, HNRNPH3, HOMER2, HRC, HTR5A, HUNK, IFT122, IGHM, INKA2, IPO9,
IQCH, ITGA4, ITGB3, ITM2B, KAT8, KCNJ12, KCNK5, KIAA0319, KIF18B, KIRREL1, LAP3, MAP4K5, MEIS3P1, METTL16, MYO10, NALF2, NAP1L1, NBR1, NOS3, NOSIP, NPAS2, NPBWR2, NPHS1, NPHS2, NR2F6,
NSUN7, NTRK2, ODR4, OR2B2, ORC1, P4HA2, PGAM1, PIGH, PIH1D1, PLPBP, PMP22, PMPCA, PNLIPRP2, PNOC, PPID, PPP1R9A, PRPF18, PRR5, PTK2B, RAD50, RARB, RNH1, RPS6KB1, SNHG20, ST3GAL6,
SYNRG, TAF1A, TAF4, TAF6, TANK, TBC1D1, TMEM230, TNK2, TP53, ULK2, WASHC4, XRCC4, ZBTB24, ZFAND5, ZKSCAN5, ZSCAN5A, ZSWIM1, ZWILCH, ZWINT

Down-regulated or lower (73):
VIPAS39, TSPAN6, PRKAR1A, HGFAC, IER3, EPHX2, CD7, CPEB1, CCNF, SMARCC1, EXTL3, SLITRK2, SMNDC1, ATXN7L1, FLI1, F2R, IFNA2, GOLGB1, NIPSNAP1, MRPL19, APBB2, NSD2, GTPBP4, BAHD1, TNIP1,
COBLL1, SKIC2, GGA2, ADK, GATA3, GFRA2, LPGAT1, PPP2R3C, FLNB, CRISP3, CRK, AGXT, ATP5MG, EFCAB14, CNOT8, RPL39L, DPP6, ARID3B, CAST, ASAP3, PRKACA, AGER, COASY, ZMIZ1, ARF1,
CPE, CREBBP, PLSCR1, NR2E3, DBI, ITGB4, GABRE, TMEM242, ACKR4, BBLN, GM2A, DZIP1, GH1, CRYZL1, CYP3A43, ADCK2, GPLD1, GAPDH, CTTN, CHRD, ACO2, CYB5B, EDNRA
